ZNF10
Homo sapiens, CM4AI KOLF21J CRISPRi Gene Perturbation Atlas, Harmonizome

Up-regulated genes (266):
AACS AANAT ABCA7 ABHD2 ACE2 ACSM5 ADAMTS9 ADAMTSL5 ADGRA1 ADGRG3 AIPL1 ALDOB ALKAL1 ANKRD42 ANKRD49 ANXA10 AQP1 ASB10 ATF5 ATG7 ATOX1 AWAT1 BDKRB1 BNIP5 C1QTNF7
C5AR2 C6orf120 C8orf74 CA7 CABP4 CARD11 CASP4 CCDC184 CCDC200 CCNA1 CCNO CCR7 CD163 CD27 CDC37L1 CDK1 CDK10 CDYL CEACAM20 CELA3B CFB CHAT CHD1 CHRFAM7A CIMIP2B
CKMT1A CLDN34 CLEC4C CLEC7A CLIC3 CLINT1 CPB2 CPHXL CPN2 CRACD CSDC2 CST5 CWF19L1 DEFB131B DGAT2L6 DIS3L2 DLX5 DMWD DNAJB7 DNAJC22 DNASE1L2 DPF3 DRC1 DRD4 DSG3
EAF2 EBF2 EFNA4 ENDOD1 ENPP6 EPGN F9 FAIM2 FAM228A FAM81B FOXD1 FOXJ1 GATA5 GCNT3 GGTA1 GJA3 GJA9 GJD3 GLUD2 GOLGA6B GOLGA8O GPR156 GPR26 GPR62 GPR83
GPRASP1 GPRC5D GRB7 GSC2 H3-7 HBM HEATR9 HLA-DQB2 HMGN1 HMGN2 IFNA2 IGIP IL4 IL9R INHBA INHBB KASH5 KCNE1 KDM4C KIF4B KLF12 KLF17 KLF4 KLHL11 KLK15
LAMB4 LCN1 LEPR LPA LRATD1 LRRC31 LRRC55 LRRC70 LRRD1 MAB21L1 MAG MAGEB1 MAPK8IP2 MARCOL MAS1 MFSD11 MR1 MRLN MRPL40 MS4A15 MTMR6 MTNR1B MUC6 MYH6 MYMK
NCF1 NDUFA13 NDUFB4 NECTIN4 NEK1 NEURL4 NHS NLN NPBWR1 NT5C1A NUDT18 OCM OOEP OR10A4 OR1B1 OR51L1 OR51V1 OR5P3 OSR2 OTUD6A OXT PAX6 PCDHB8 PCDHGB3 PCDHGB6
PDILT PDXDC1 PIK3R3 PKP1 PLA2G1B PLCH2 PODN POSTN PSG8 PSMB2 PSORS1C1 PSPN PTGER1 PTPRQ PVRIG RFC5 RGPD3 RNF121 RNF34 RNF5 RPGRIP1 RSPO1 RSRC2 S100G SAAL1
SEMA3F SERPINB11 SETSIP SFTPD SH2D3A SHISA7 SHOC2 SIRPB2 SIX1 SKAP1 SLC17A8 SLC22A13 SLC28A2 SLC2A3 SLC30A6 SLC9A3 SNRPG SOX14 SP6 SPEF1 SSH1 ST6GALNAC2 ST6GALNAC6 STARD9 STON1
TACR1 TBX22 TCEA3 TCERG1L TCF4 TEK TEX13B TEX38 TEX48 TLR7 TMEM121 TMEM63C TNIP3 TNS2 TOP3A TRADD TRPA1 TRPC7 TYR UBP1 UCP1 URAD UST VCX3A VSX2
WDR49 WDR75 WFDC6 XCR1 XIRP2 ZAR1 ZC3H13 ZNF285 ZNF3 ZNF365 ZNF511 ZNF738 ZNF783 ZNF853 ZSWIM2 ZZEF1
